# MGS1112 Murine C2C12 myotube day16 prion infected v uninfected GSE44563

Organism: Mus musculus
Source: Enrichr library SysMyo Muscle Gene Sets
Set type: genes differentially expressed in disease samples or models against controls
Resource: http://sys-myo.rhcloud.com/

Down-regulated or lower (120):
Alcam Angpt1 Ank Ankrd1 Apoe Arfgef1 Armh4 Asprv1 Atp1b4 BC025446 Bdnf C1s1 Ca2 Ca3 Cadm1 Ccl7 Ccnd1 Ccni Ces2g Chrdl1 Cilp Clip4 Cnot7 Col8a2 Cryab
Ctla2a Ctla2b Cxcl13 Cyfip2 Cyp1b1 Dkk3 Dynap Eef1a2 Ell2 Enpp1 F3 Fam107a Fbln7 Fbxo2 Fgf13 Fgf7 Fndc4 Foxred2 Fxyd6 Gabrd Gadd45a Gdf5 Glrx Gprin3 Grem1
Hopx Hpgd Hsd11b1 Hspb7 Igf1 Ighm Il15 Irag1 Kcnb1 Kcnmb2 Limch1 Lum Magea9 Mal Maoa Mcpt8 Mllt11 Mtmr1 Myh14 Myl2 Ndrg2 Ndrg4 Otud1 Otud4 P3h2
Padi2 Pdk4 Pdlim3 Pik3cb Ppm1e Prss12 Pth1r Rad23a Ranbp3l Rgcc Rlf Rlig1 Rnf128 Scel Serpinb6c Serpinb7 Sfrp2 Sh3bgr Slc1a3 Slc47a1 Smpx Snrpn Snx9 Sod3 Spink4
Spop Sprr5 Sspn Tac4 Tbccd1 Tceal7 Tcp11x2 Tekt5 Thbs1 Tiparp Tm6sf1 Tmem117 Tmem158 Tpm3 Trdn Trnp1 Tuft1 Tulp4 Wif1 Zdhhc14

Study: GSE44563
